# iopanoic acid-5448

Organism: Homo sapiens
Source: Harmonizome dataset CMAP Signatures of Differentially Expressed Genes for Small Molecules
Set type: small molecule perturbation
Association: gene-small molecule associations by differential expression of gene following small molecule perturbation
Measurement: gene expression by microarray

Increased expression (99):
ABL2, ACRV1, ADGRG1, AKAP8L, APOC4, APOL2, ARHGAP4, BCL2A1, BMP2K, C11orf21, CA5B, CALML3, CAMP, CD4, CD58, CFAP70, CNOT3, CPS1, CSHL1, CYP26A1, DGKA, DHX34, DOK5, DTNA, DUSP6,
EDNRA, EPHA1, EPS8L3, ERAP1, ERO1B, EXT1, FBXL7, FBXW10B, FOXP3, GNA14, GSTT4, H2BC15, HOXB6, HPGD, IGKV3-20, ING4, ITPR2, KCNJ3, KDM8, KLRF1, KPNA6, LOC644450, LTC4S, MAGI2, MAP4,
MAPRE3, MBL2, MID1, MSMB, MTAP, NDUFAF5, NFKBIB, NIPSNAP3B, NR6A1, NXPH3, OLFML2A, PALM, PCM1, PENK, PER1, PEX10, PLD1, PLEKHO2, PLP1, PLSCR4, PPARD, PYHIN1, QTGAL, QTMAN, RAB3GAP2,
RELN, S100A7, S100A8, SCUBE3, SEMA3B, SEMA6A, SH3GL3, SHANK1, SIGLEC8, SLC16A4, SLC4A4, STK17B, TAAR5, TGFBR1, TMEM40, TNFAIP2, TRA, TRIL, TRPM2, UROD, WIPI2, YOD1, ZNF76, ZSCAN2

Decreased expression (99):
- A2M (alpha-2-macroglobulin)
- ACBD4 (acyl-CoA binding domain containing 4)
- AKR1B1 (aldo-keto reductase family 1 member B)
- AOC2 (amine oxidase copper containing 2)
- APBB3 (amyloid beta precursor protein binding family B member 3)
- ARHGEF17 (Rho guanine nucleotide exchange factor 17)
- ASB1 (ankyrin repeat and SOCS box containing 1)
- C22orf46P (chromosome 22 open reading frame 46, pseudogene)
- CAMTA2 (calmodulin binding transcription activator 2)
- CCT6B (chaperonin containing TCP1 subunit 6B)
- CIC (capicua transcriptional repressor)
- CLCF1 (cardiotrophin like cytokine factor 1)
- CORT (cortistatin)
- CPSF7 (cleavage and polyadenylation specific factor 7)
- CRABP1 (cellular retinoic acid binding protein 1)
- CYP4B1 (cytochrome P450 family 4 subfamily B member 1)
- DGKE (diacylglycerol kinase epsilon)
- DHRS3 (dehydrogenase/reductase 3)
- DMTN (dematin actin binding protein)
- DNAAF11 (dynein axonemal assembly factor 11)
- DSCAM (DS cell adhesion molecule)
- ETAA1 (ETAA1 activator of ATR kinase)
- FAM30A (family with sequence similarity 30 member A)
- FANCE (FA complementation group E)
- FGD1 (FYVE, RhoGEF and PH domain containing 1)
- FOSL1 (FOS like 1, AP-1 transcription factor subunit)
- GALNT12 (polypeptide N-acetylgalactosaminyltransferase 12)
- GFPT2 (glutamine--fructose-6-phosphate transaminase 2)
- GPR27 (G protein-coupled receptor 27)
- H2AC15 (H2A clustered histone 15)
- H4C1 (H4 clustered histone 1)
- IFITM1 (interferon induced transmembrane protein 1)
- IKBKE (inhibitor of nuclear factor kappa B kinase subunit epsilon)
- INO80D (INO80 complex subunit D)
- INPP5J (inositol polyphosphate-5-phosphatase J)
- IPO8 (importin 8)
- IRF1 (interferon regulatory factor 1)
- KCNF1 (potassium voltage-gated channel modifier subfamily F member 1)
- KLF2 (KLF transcription factor 2)
- KLHL25 (kelch like family member 25)
- KPNA5 (karyopherin subunit alpha 5)
- LEFTY1 (left-right determination factor 1)
- LHPP (phospholysine phosphohistidine inorganic pyrophosphate phosphatase)
- LIN7B (lin-7 cell polarity scaffold B)
- LOC100286895 (cell division cycle 27 homolog pseudogene)
- LRP2 (LDL receptor related protein 2)
- LY6D (lymphocyte antigen 6 family member D)
- MACF1 (microtubule actin crosslinking factor 1)
- MRNIP (MRN complex interacting protein)
- MRPL41 (mitochondrial ribosomal protein L41)
- NIPAL2 (NIPA like domain containing 2)
- NKAIN1 (sodium/potassium transporting ATPase interacting 1)
- NOD1 (nucleotide binding oligomerization domain containing 1)
- NPTX1 (neuronal pentraxin 1)
- NT5DC3 (5'-nucleotidase domain containing 3)
- ODAD2 (outer dynein arm docking complex subunit 2)
- OGFRL1 (opioid growth factor receptor like 1)
- PCDHA6 (protocadherin alpha 6)
- PDE12 (phosphodiesterase 12)
- PIGN (phosphatidylinositol glycan anchor biosynthesis class N)
- PIM2 (Pim-2 proto-oncogene, serine/threonine kinase)
- PNPLA6 (patatin like domain 6, lysophospholipase)
- PPT2 (palmitoyl-protein thioesterase 2)
- PRODH (proline dehydrogenase 1)
- PSG4 (pregnancy specific beta-1-glycoprotein 4)
- PSTPIP2 (proline-serine-threonine phosphatase interacting protein 2)
- PTPRE (protein tyrosine phosphatase receptor type E)
- RIN1 (Ras and Rab interactor 1)
- RIN2 (Ras and Rab interactor 2)
- RNF170 (ring finger protein 170)
- RNF39 (ring finger protein 39)
- RPL10L (ribosomal protein L10 like)
- RUSC2 (RUN and SH3 domain containing 2)
- SCN1B (sodium voltage-gated channel beta subunit 1)
- SIK1 (salt inducible kinase 1)
- SKI (SKI proto-oncogene)
- SKIC2 (SKI2 subunit of superkiller complex)
- SLC16A10 (solute carrier family 16 member 10)
- SLN (sarcolipin)
- SNAI2 (snail family transcriptional repressor 2)
- SPON2 (spondin 2)
- STBD1 (starch binding domain 1)
- STEAP1 (STEAP family member 1)
- STEAP4 (STEAP4 metalloreductase)
- STRA6 (signaling receptor and transporter of retinol STRA6)
- TAOK1 (TAO kinase 1)
- TGFBI (transforming growth factor beta induced)
- TMEM242 (transmembrane protein 242)
- TRAIP (TRAF interacting protein)
- TRPV6 (transient receptor potential cation channel subfamily V member 6)
- TTC33 (tetratricopeptide repeat domain 33)
- ULBP2 (UL16 binding protein 2)
- UPP1 (uridine phosphorylase 1)
- USB1 (U6 snRNA biogenesis phosphodiesterase 1)
- VASH1 (vasohibin 1)
- ZBTB48 (zinc finger and BTB domain containing 48)
- ZKSCAN3 (zinc finger with KRAB and SCAN domains 3)
- ZNF696 (zinc finger protein 696)
- ZNF701 (zinc finger protein 701)
